Gene set: CRCGN009_HEPG2_24H:E19
Species: Homo sapiens
Database: Harmonizome dataset Carcinogenome Chemical Perturbation Carcinogenicity Signatures
Description: michler's ketone 39.6 um perturbation at 24 h in HEPG2 (Carcinogenome)
Set type: small molecule perturbation
Association: gene-small molecule perturbation associations by differential expression of gene following small molecule perturbation
Measurement: gene expression by L1000 assay

Increased expression (94):
- NOTCH1 (notch receptor 1)
- GPER1 (G protein-coupled estrogen receptor 1)
- CEBPD (CCAAT enhancer binding protein delta)
- H2BC12 (H2B clustered histone 12)
- CDPF1 (cysteine rich DPF motif domain containing 1)
- LYN (LYN proto-oncogene, Src family tyrosine kinase)
- INPP4B (inositol polyphosphate-4-phosphatase type II B)
- NR1H2 (nuclear receptor subfamily 1 group H member 2)
- RFNG (RFNG O-fucosylpeptide 3-beta-N-acetylglucosaminyltransferase)
- RPP38 (ribonuclease P/MRP subunit p38)
- ABCC5 (ATP binding cassette subfamily C member 5)
- TBPL1 (TATA-box binding protein like 1)
- FRS2 (fibroblast growth factor receptor substrate 2)
- ZFP36 (ZFP36 zinc finger CCCH-type)
- H2BC21 (H2B clustered histone 21)
- PNKP (polynucleotide kinase 3'-phosphatase)
- LPAR2 (lysophosphatidic acid receptor 2)
- RRS1 (regulator of ribosome synthesis 1)
- PMM2 (phosphomannomutase 2)
- HERC6 (HECT and RLD domain containing E3 ubiquitin protein ligase family member 6)
- SMIM40 (small integral membrane protein 40)
- MEST (mesoderm specific transcript)
- JADE2 (jade family PHD finger 2)
- DNAJB2 (DnaJ heat shock protein family (Hsp40) member B2)
- PLA2G4A (phospholipase A2 group IVA)
- TIMP2 (TIMP metallopeptidase inhibitor 2)
- C2CD2 (C2 calcium dependent domain containing 2)
- AMDHD2 (amidohydrolase domain containing 2)
- ATP11B (ATPase phospholipid transporting 11B (putative))
- PTPRK (protein tyrosine phosphatase receptor type K)
- LCN2 (lipocalin 2)
- TENT4A (terminal nucleotidyltransferase 4A)
- RAB11FIP2 (RAB11 family interacting protein 2)
- PPP1R13B (protein phosphatase 1 regulatory subunit 13B)
- MAP7 (microtubule associated protein 7)
- GHR (growth hormone receptor)
- RAI14 (retinoic acid induced 14)
- DYNLT3 (dynein light chain Tctex-type 3)
- H1-2 (H1.2 linker histone, cluster member)
- ABHD6 (abhydrolase domain containing 6, acylglycerol lipase)
- EDN1 (endothelin 1)
- ALDOC (aldolase, fructose-bisphosphate C)
- GADD45A (growth arrest and DNA damage inducible alpha)
- MOK (MOK protein kinase)
- SOCS2 (suppressor of cytokine signaling 2)
- CTSD (cathepsin D)
- RIPK1 (receptor interacting serine/threonine kinase 1)
- SKIC8 (SKI8 subunit of superkiller complex)
- UBE2L6 (ubiquitin conjugating enzyme E2 L6)
- PIK3CA (phosphatidylinositol-4,5-bisphosphate 3-kinase catalytic subunit alpha)
- TBC1D31 (TBC1 domain family member 31)
- BAMBI (BMP and activin membrane bound inhibitor)
- TSC22D3 (TSC22 domain family member 3)
- SLC27A3 (solute carrier family 27 member 3)
- DNMT3A (DNA methyltransferase 3 alpha)
- BAX (BCL2 associated X, apoptosis regulator)
- BUB1B (BUB1 mitotic checkpoint serine/threonine kinase B)
- CAPN1 (calpain 1)
- RAB21 (RAB21, member RAS oncogene family)
- IFNAR1 (interferon alpha and beta receptor subunit 1)
- MSRA (methionine sulfoxide reductase A)
- DYRK3 (dual specificity tyrosine phosphorylation regulated kinase 3)
- UBE2Q1 (ubiquitin conjugating enzyme E2 Q1)
- AFF4 (ALF transcription elongation factor 4)
- FZD1 (frizzled class receptor 1)
- H2BC4 (H2B clustered histone 4)
- CYTH2 (cytohesin 2)
- TESK1 (testis associated actin remodelling kinase 1)
- TATDN2 (TatD DNase domain containing 2)
- SLC35A3 (solute carrier family 35 member A3)
- H2BC9 (H2B clustered histone 9)
- DDX42 (DEAD-box helicase 42)
- VAV3 (vav guanine nucleotide exchange factor 3)
- ADGRG1 (adhesion G protein-coupled receptor G1)
- SNCA (synuclein alpha)
- NXF3 (nuclear RNA export factor 3)
- ROBO3 (roundabout guidance receptor 3)
- FOSL1 (FOS like 1, AP-1 transcription factor subunit)
- CPSF4 (cleavage and polyadenylation specific factor 4)
- LAP3 (leucine aminopeptidase 3)
- PRLH (prolactin releasing hormone)
- PCDH17 (protocadherin 17)
- E4F1 (E4F transcription factor 1)
- RING1 (ring finger protein 1)
- BRD7 (bromodomain containing 7)
- POLD4 (DNA polymerase delta 4, accessory subunit)
- GNA15 (G protein subunit alpha 15)
- CCNA1 (cyclin A1)
- POLR1D (RNA polymerase I and III subunit D)
- IL1B (interleukin 1 beta)
- TBCC (tubulin folding cofactor C)
- MAST3 (microtubule associated serine/threonine kinase 3)
- DFFA (DNA fragmentation factor subunit alpha)
- XPO4 (exportin 4)

Decreased expression (61):
PLEKHJ1, LDHD, IARS2, RPS4Y1, HERPUD1, TOP2A, MELK, UBE2C, SLC5A6, CDK1, TLR4, TCTN1, SLC7A5, P4HA2, HMGA2, MRPS2, PGM1, NT5DC2, PPP2R3C, CCNB2, ST6GALNAC2, PSMG1, CDC25B, LSM5, NNT,
SLC2A6, DCK, PKIG, CRELD2, SCCPDH, ETFB, NISCH, TMED10, NPC1, AURKB, CASP3, CRTAP, CDK4, SUV39H1, TARBP1, TBC1D10C, SEC23A, HACD3, CLTC, MAD2L1, CCNA2, HEATR1, GNAS, ABCB6, SHCBP1,
TLCD3A, AKR7A2, STAT5B, SKIC2, UBE2A, COG2, CDK6, CNDP2, RFC2, GALE, EDEM1
